lithocholic acid-2571
Homo sapiens, Harmonizome dataset CMAP Signatures of Differentially Expressed Genes for Small Molecules

Set type: small molecule perturbation
Association: gene-small molecule associations by differential expression of gene following small molecule perturbation
Measurement: gene expression by microarray

Increased expression (99):
TMT1A GRAMD2B EFNA3 GATA6 EDNRA DUSP1 BIN1 CACNA2D1 UPP1 COPE RND1 ACSL1 THBS3 VCX2 ZBTB6 CD163 ZNF215 ACP3 REC8 TNFRSF12A RGS10 ZFYVE9 RHOB TEDC2 PTK2B
SPTB CD24 EMP1 DNAJB12 KLF12 EGR3 IL27RA RBM19 FKBP5 FAM13A ST14 TBCD INSR TIMP2 AREG CRY2 TFDP2 PSTPIP2 SLC11A1 MMP19 ADORA3 VNN1 SDC2 YLPM1 IL1R2
CSF2RA CDC25C SAMSN1 G3BP1 THBS1 PBXIP1 TJAP1 USP2 CD69 DUSP4 ZBTB16 LARP7 IZUMO4 GALR3 AMH CPQ LRP6 NPHS1 RHOH HCAR3 MYRF UBOX5 POFUT1 GPR153 PDCD2
OLAH KLF9 RIPOR2 TMOD1 PER1 EDRF1 ICOSLG KIF1C LOC100286895 CDC42 RERE BORCS6 TSC22D3 CCL20 CRTC1 LTBP2 ITGB5 KRT86 FLT3 ARG1 CLCN4 LAMB2 FSD1 ARHGEF9

Decreased expression (98):
- ABCA7 (ATP binding cassette subfamily A member 7)
- ABCC2 (ATP binding cassette subfamily C member 2)
- AIRE (autoimmune regulator)
- ANKRD2 (ankyrin repeat domain 2)
- ARRB1 (arrestin beta 1)
- ATAT1 (alpha tubulin acetyltransferase 1)
- ATP8B2 (ATPase phospholipid transporting 8B2)
- BBOF1 (basal body orientation factor 1)
- BHLHE41 (basic helix-loop-helix family member e41)
- BTBD18 (BTB domain containing 18)
- CAPN5 (calpain 5)
- CCL2 (C-C motif chemokine ligand 2)
- CD3D (CD3 delta subunit of T-cell receptor complex)
- CDHR2 (cadherin related family member 2)
- CDK20 (cyclin dependent kinase 20)
- CFAP69 (cilia and flagella associated protein 69)
- CNKSR2 (connector enhancer of kinase suppressor of Ras 2)
- COL4A2 (collagen type IV alpha 2 chain)
- CORT (cortistatin)
- CPNE7 (copine 7)
- CROT (carnitine O-octanoyltransferase)
- CXCR3 (C-X-C motif chemokine receptor 3)
- DDN (dendrin)
- DNAJC3 (DnaJ heat shock protein family (Hsp40) member C3)
- DOC2A (double C2 domain alpha)
- EEF2KMT (eukaryotic elongation factor 2 lysine methyltransferase)
- ELOA2 (elongin A2)
- ENO3 (enolase 3)
- FAM50B (family with sequence similarity 50 member B)
- FAM86C1P (family with sequence similarity 86 member C1, pseudogene)
- FBXO31 (F-box protein 31)
- FBXO40 (F-box protein 40)
- GID4 (GID complex subunit 4 homolog)
- GRAMD1B (GRAM domain containing 1B)
- GRPR (gastrin releasing peptide receptor)
- H1-6 (H1.6 linker histone, cluster member)
- HEMK2 (HemK methyltransferase 2, ETF1 glutamine and histone H4 lysine)
- HOXC8 (homeobox C8)
- HSPA2 (heat shock protein family A (Hsp70) member 2)
- IL1RAPL2 (interleukin 1 receptor accessory protein like 2)
- ITGA10 (integrin subunit alpha 10)
- KCNA3 (potassium voltage-gated channel subfamily A member 3)
- LOC100287590
- LOXL3 (lysyl oxidase like 3)
- LRRC23 (leucine rich repeat containing 23)
- LY6D (lymphocyte antigen 6 family member D)
- MBTPS2 (membrane bound transcription factor peptidase, site 2)
- MDM4 (MDM4 regulator of p53)
- MGP (matrix Gla protein)
- MRNIP (MRN complex interacting protein)
- MRPL44 (mitochondrial ribosomal protein L44)
- MTNAP1 (mitochondrial nucleoid associated protein 1)
- MYOZ3 (myozenin 3)
- NAG18
- NEB (nebulin)
- NOD2 (nucleotide binding oligomerization domain containing 2)
- NRGN (neurogranin)
- NSD1 (nuclear receptor binding SET domain protein 1)
- OCLN (occludin)
- OR7E47P (olfactory receptor family 7 subfamily E member 47 pseudogene)
- PADI1 (peptidyl arginine deiminase 1)
- PAFAH1B2 (platelet activating factor acetylhydrolase 1b catalytic subunit 2)
- PBOV1 (prostate and breast cancer overexpressed 1)
- PDE8B (phosphodiesterase 8B)
- PER3 (period circadian regulator 3)
- PIK3R2 (phosphoinositide-3-kinase regulatory subunit 2)
- PKIG (cAMP-dependent protein kinase inhibitor gamma)
- PLEKHG6 (pleckstrin homology and RhoGEF domain containing G6)
- PLSCR4 (phospholipid scramblase 4)
- PMEL (premelanosome protein)
- POM121L2 (POM121 transmembrane nucleoporin like 2)
- PRDM12 (PR/SET domain 12)
- PTGIR (prostaglandin I2 receptor)
- RETN (resistin)
- RNF126P1 (ring finger protein 126 pseudogene 1)
- RTL10 (retrotransposon Gag like 10)
- SCN10A (sodium voltage-gated channel alpha subunit 10)
- SIGLEC9 (sialic acid binding Ig like lectin 9)
- SLC16A2 (solute carrier family 16 member 2)
- SLC26A4 (solute carrier family 26 member 4)
- SLC44A1 (solute carrier family 44 member 1)
- SLCO1B1 (solute carrier organic anion transporter family member 1B1)
- SPACA9 (sperm acrosome associated 9)
- STMN4 (stathmin 4)
- SULT1B1 (sulfotransferase family 1B member 1)
- SYTL2 (synaptotagmin like 2)
- TAS2R10 (taste 2 receptor member 10)
- TGFBR1 (transforming growth factor beta receptor 1)
- TLR4 (toll like receptor 4)
- TMC5 (transmembrane channel like 5)
- TNFRSF17 (TNF receptor superfamily member 17)
- TPM3 (tropomyosin 3)
- TWSG1 (twisted gastrulation BMP signaling modulator 1)
- USP5 (ubiquitin specific peptidase 5)
- ZBTB25 (zinc finger and BTB domain containing 25)
- ZNF280A (zinc finger protein 280A)
- ZNF747 (zinc finger protein 747)
- ZNF76 (zinc finger protein 76)
